Organism: Homo sapiens
Source: Enrichr library L1000 Kinase and GPCR Perturbations
Set type: genes differentially expressed after knockdown, knockout, mutation or overexpression of the named gene
Resource: https://clue.io/

Up-regulated or higher (300):
ST20, DDX27, COASY, OTOR, U2AF2, ZKSCAN3, SETX, SIRT4, VNN3P, MAPK13, DTNB, TMOD2, ZNF507, LOC646934, SLC35F6, CSNK1E, MGAT2, LYN, PIDD1, CACFD1, ENOX1, CACNA1B, ZNF550, CNR2, ZNF692,
RHEB, SLC68A1, ERI3, ABCB6, CA5B, PDPK1, PFKFB2, SDC1, STIMATE, CCDC57, PLA2G3, RPL23A, FAM114A2, AGPAT2, KLHL18, FOXO4, SMPD3, CDC45, PPP2R5D, SFT2D2, ATG2A, HTN3, SPDEF, FCN2, TTLL5,
GFRA2, NR6A1, CBFA2T2, FBXL8, LOC202181, CHIC2, HTR1E, PAPPA2, LDLR, UNC5C, CLK2, FAM106A, TRMT2A, PTGER1, LCT, GUCY1A2, VARS1, RASGRF1, TTC22, MAEA, SYN2, MED8, MEIS2, CHRM3, CDK13,
GPR137, FGF22, KCNJ4, MAMLD1, ATG4B, TMUB2, TTR, DAO, LMTK2, RBM4B, RABGGTA, EML3, ZFP64, OR2S2, SCTR, SLC35D2, IFT122, HOXC5, BTBD18, SOCS7, SLC5A2, NOS3, ARHGAP28, LAMTOR2, DISC1,
NTNG1, HTR3B, RCE1, KCNJ5, ROBO4, NYX, RGS6, MTRF1, LOC100272228, RGSL1, BTNL2, USP2, TFIP11, ZNF446, PHOX2A, CRYBA4, CLCN5, FMO6P, TRMT9B, SLC9A3, ADAM30, CETN1, FSTL4, SLC49A3, KCNJ10,
FZD9, DNASE1L2, RNF39, RPL41, SLC6A2, LUZP4, C13ORF41, SERPINC1, MIA3, TOR1B, TAS2R7, JADE2, ESS2, NR5A1, RNF185, SLC35A1, PARD6B, NUP214, ZNF79, SPTBN5, TAOK2, PDPR, IL1RAPL2, HFE, KDM4A,
SLC38A1, ADAMTSL4, WNT6, OR10H3, ZNF835, GMPPA, DNAH2, RNF17, NACA4P, STRN, RANBP17, IGHG1, DTX2P1-UPK3BP1-PMS2P11, TREX2, DENND6B, TBR1, LIM2, LGALS4, SVEP1, OR2H1, FRAS1, TAF5L, KIF5A, DCAF4, KCNA1,
PIK3C3, CHAT, SARDH, FOXN1, HTT, TAAR5, LOC92249, IL19, LOC441601, ARPIN, SIPA1L3, CHRNE, YJU2, PRKAG2, CDC14B, ZIM2, SLC25A6, PKDREJ, NEUROG3, ZNF286A, CDON, SLIT3, RRH, SPAG11B, HOXA4,
APOL5, SPG7, CTDSPL, WDR59, KHDRBS2, RAB3D, SCARB1, NPC1, ARHGEF10, SSBP2, ARL4D, ACRV1, SHISAL1, FMO5, TOP3A, GLRA2, FAM222B, NTSR1, OR7A17, HOXA5, MAP3K9, PLD1, C14orf93, SETD1A, DDAH1,
ALLC, SLC7A10, RNF8, MYH7B, RAP1GAP, GAS8-AS1, CIITA, ZNF335, GRIA3, SMIM14, PIWIL2, CACNA1E, ERBB3, PAFAH1B2, S1PR2, RNF126, MZF1, LOC100507424, ANGPT1, USP29, OR10H2, GRM7, RBM26, ARSF, DENND2D,
PCSK6, ADAMTS13, IDS, ACTR5, MRTFA, SNAPC4, ROS1, SNTB2, DOC2A, PER2, BTRC, TIAM2, GABRQ, SLC24A1, CBL, ALOXE3, WASF3, LONRF3, SLC30A3, HDHD3, TRIM15, INPP1, HMGA2, DAB1, GNAO1,
RPL39L, CACNA1I, FMO4, MINAR1, CHRM2, BNIP3, LRCH1, SAP30L-AS1, SPPL2B, NUP188, NXF2, CYRIB, MID2, TLE1, NOL12, KLHL29, KDM5A, MED27, PSORS1C2, PRKN, PHLDA2, EIF4EBP2, THRB, ASH1L, ULK4

Down-regulated or lower (300):
ABCB11, ACHE, ACOXL, ADAM3A, ADAM5, ADGRB2, ADRA1A, AGBL3, AKAP6, AKR7A2, ANKRD36BP2, ANKS1B, ANXA7, AP4E1, ARL3, ASB4, ASIP, ASMT, ATF6, ATP1B4, ATP6V1D, ATXN3, BAZ2A, BFSP2, BMP8A,
BPNT1, BTC, BUB1, C14ORF56, C1orf159, CABP2, CAND1, CATR1, CCAR2, CCT8L2, CD226, CD28, CDKL5, CDY1, CEMP1, CFAP410, CFAP43, CFAP68, CHRNB3, CLCA3P, CLEC2D, CLOCK, CLTC, CNGB1, CNTN5,
COQ8B, CPLX2, CRK, CRYBA1, CYLD, DCAF17, DDR1-DT, DENND1B, DENND4A, DIAPH3, DLGAP1, DNAJC28, DRICH1, DSTYK, DUS4L, EEF1A1, EEF1G, EGR4, ELL, ELOA2, ENOPH1, EPO, ERAP1, ERC2-IT1, EXOG,
F2RL3, FAM13C, FAM224A, FBXO4, FBXW10B, FIS1, FLJ13224, FLJ20712, FOXL1, GALR1, GAPDH, GCNT4, GLP2R, GNAT3, GNGT1, GP6, GPR45, GRAP2, GUCA1B, GUCY2F, H4C13, H4C4, HCG4B, HCRTR1, HDAC2,
HECW1, HES2, HEXA-AS1, HNRNPA1, HNRNPA3P1, HS3ST3B1, HTR7, HTR7P1, HUNK, IER3, IFNA6, IGH, IL10, IL12A, IL17A, IMPG1, ITGB1, JAK3, JPH2, KCNA3, KCNH1, KCNQ4, KIF24, KRT35, KRT84,
KRTAP1-3, KRTAP4-7, LAMB4, LFNG, LILRP2, LINC00260, LINC00588, LOC100505960, LOC100508797, LOC1720, LOC400084, LOC441204, LOC57399, LOC729799, LPAL2, LRRN2, LRTM1, MAGOH2P, MEST, MGC13053, MIF, MIP, MORC1, MSH3, MTMR7,
MTMR8, MTNR1A, MTRF1L, MYH15, MYO7B, NAG18, NCR1, NDUFA5, NIN, NKX6-1, NOS1, NOVA2, NPHP1, NRF1, OPRD1, OR10C1, OR11A1, OR2F2, OR2J2, OR7C1, OR7E87P, OTUD4, PACC1, PACRG, PADI4,
PAX3, PBOV1, PBRM1, PCDH11Y, PCDHA2, PCDHB17P, PDC, PDE3A, PDX1, PGAM1, PHF3, PKD2L2, PLAA, PLK4, POFUT2, POU2F3, PPEF2, PPIA, PPIAL4A, PPP1R3A, PRDM9, PREX2, PRKAA2, PRMT8, PRPF38B,
PSIP1, PSMC2, PSPN, PURG, PYGO1, QSER1, RAB9BP1, RAD21L1, RAD51, RARS2, RASA3, RBMY2FP, RECQL5, RFX3, RHO, RPAP3, RPL12, RPL13A, RPL19, RPL24, RPL27, RPL3, RPL30, RPL34, RPL37,
RPL5, RPL6, RPL7, RPL7A, RPL9, RPLP0, RPS10, RPS12, RPS13, RPS18, RPS20, RPS27, RPS29, RPS3A, RPS4X, RPSA, RRP8, RS1, S100A5, SAMD14, SCCPDH, SEMG2, SETD4, SLC25A30, SLC35F5,
SLC5A7, SMAD5-AS1, SNX4, SPACA1, SPATA31F2P, SPICE1, SQSTM1, SSTR1, ST8SIA4, SYDE1, TACR1, TAS2R9, TDRKH, THAP3, THAP9, THNSL1, TIMM8A, TLL1, TMEM238L, TMSB10, TNN, TNR, TPI1, TRBV10-2, TRD,
TRDMT1, TRMT44, TRPC3, UCP3, UPK2, URB1, USH2A, VHL, VIPR2, VPS50, WNT8B, YY2, ZBTB14, ZC3H15, ZIC4, ZNF155, ZNF197, ZNF280B, ZNF41, ZNF440, ZNF442, ZNF480, ZNF613, ZNF839, ZPR1P1

Gene set: PRKCH knockdown 96h HT29
